Set: captopril-4410
Species: Homo sapiens
Database: Harmonizome dataset CMAP Signatures of Differentially Expressed Genes for Small Molecules
Set type: small molecule perturbation
Association: gene-small molecule associations by differential expression of gene following small molecule perturbation
Measurement: gene expression by microarray

Increased expression (100):
- TP53I11 (tumor protein p53 inducible protein 11)
- AZGP1 (alpha-2-glycoprotein 1, zinc-binding)
- MET (MET proto-oncogene, receptor tyrosine kinase)
- IRF8 (interferon regulatory factor 8)
- PCDHB11 (protocadherin beta 11)
- DCBLD2 (discoidin, CUB and LCCL domain containing 2)
- TTC39A (tetratricopeptide repeat domain 39A)
- SLC48A1 (solute carrier family 48 member 1)
- RAB6B (RAB6B, member RAS oncogene family)
- VDR (vitamin D receptor)
- ACADS (acyl-CoA dehydrogenase short chain)
- ONECUT1 (one cut homeobox 1)
- MAGEA5P (MAGE family member A5, pseudogene)
- PTGER2 (prostaglandin E receptor 2)
- APP (amyloid beta precursor protein)
- TAF7L (TATA-box binding protein associated factor 7 like)
- ADGRA2 (adhesion G protein-coupled receptor A2)
- RARA (retinoic acid receptor alpha)
- OR2B6 (olfactory receptor family 2 subfamily B member 6)
- PGAP3 (post-GPI attachment to proteins phospholipase 3)
- FAM30A (family with sequence similarity 30 member A)
- GAD1 (glutamate decarboxylase 1)
- FGFR2 (fibroblast growth factor receptor 2)
- ASIC1 (acid sensing ion channel subunit 1)
- MC2R (melanocortin 2 receptor)
- ENPEP (glutamyl aminopeptidase)
- NPR1 (natriuretic peptide receptor 1)
- CEP112 (centrosomal protein 112)
- SWAP70 (switching B cell complex subunit SWAP70)
- CDO1 (cysteine dioxygenase type 1)
- CFAP410 (cilia and flagella associated protein 410)
- SLC35E2A (solute carrier family 35 member E2A (pseudogene))
- CLEC7A (C-type lectin domain containing 7A)
- CDK19 (cyclin dependent kinase 19)
- PBXIP1 (PBX homeobox interacting protein 1)
- SLC2A1 (solute carrier family 2 member 1)
- MDM2 (MDM2 proto-oncogene)
- STAC (SH3 and cysteine rich domain)
- UGT8 (UDP glycosyltransferase 8)
- GRK5 (G protein-coupled receptor kinase 5)
- GPLD1 (glycosylphosphatidylinositol specific phospholipase D1)
- GFI1 (growth factor independent 1 transcriptional repressor)
- FLJ22184
- ATP10B (ATPase phospholipid transporting 10B (putative))
- HTR4 (5-hydroxytryptamine receptor 4)
- SPEG (striated muscle enriched protein kinase)
- CACNA2D1 (calcium voltage-gated channel auxiliary subunit alpha2delta 1)
- TLR2 (toll like receptor 2)
- SLC12A4 (solute carrier family 12 member 4)
- METTL16 (methyltransferase 16, RNA N6-adenosine)
- NR6A1 (nuclear receptor subfamily 6 group A member 1)
- NPTX2 (neuronal pentraxin 2)
- CALCR (calcitonin receptor)
- CELF2 (CUGBP Elav-like family member 2)
- ZFP2 (ZFP2 zinc finger protein)
- BEX1 (brain expressed X-linked 1)
- STMN1 (stathmin 1)
- CLSTN3 (calsyntenin 3)
- PALM (paralemmin)
- RNF5 (ring finger protein 5)
- CERNA1 (competing endogenous lncRNA 1 for miR-4707-5p and miR-4767)
- LOC100286895 (cell division cycle 27 homolog pseudogene)
- COL1A1 (collagen type I alpha 1 chain)
- FRMD1 (FERM domain containing 1)
- ADORA1 (adenosine A1 receptor)
- LIMCH1 (LIM and calponin homology domains 1)
- ANGPT4 (angiopoietin 4)
- HCN4 (hyperpolarization activated cyclic nucleotide gated potassium channel 4)
- GPER1 (G protein-coupled estrogen receptor 1)
- UTF1 (undifferentiated embryonic cell transcription factor 1)
- SLC6A6 (solute carrier family 6 member 6)
- BMP10 (bone morphogenetic protein 10)
- KIAA0040 (KIAA0040)
- ADAMTS13 (ADAM metallopeptidase with thrombospondin type 1 motif 13)
- IGLL3P (immunoglobulin lambda like polypeptide 3, pseudogene)
- FXYD5 (FXYD domain containing ion transport regulator 5)
- DLC1 (DLC1 Rho GTPase activating protein)
- FZD10 (frizzled class receptor 10)
- TUBA3C (tubulin alpha 3c)
- GABBR1 (gamma-aminobutyric acid type B receptor subunit 1)
- ABO (ABO, alpha 1-3-N-acetylgalactosaminyltransferase and alpha 1-3-galactosyltransferase)
- XRCC4 (X-ray repair cross complementing 4)
- ETV4 (ETS variant transcription factor 4)
- SIRT4 (sirtuin 4)
- ALDH3B1 (aldehyde dehydrogenase 3 family member B1)
- H4C8 (H4 clustered histone 8)
- PHTF2 (putative homeodomain transcription factor 2)
- DPF3 (double PHD fingers 3)
- GSPT1 (G1 to S phase transition 1)
- COL9A3 (collagen type IX alpha 3 chain)
- PHC3 (polyhomeotic homolog 3)
- SLC66A3 (solute carrier family 66 member 3)
- EHD2 (EH domain containing 2)
- MED25 (mediator complex subunit 25)
- SKI (SKI proto-oncogene)
- ITM2C (integral membrane protein 2C)
- TMLHE (trimethyllysine hydroxylase, epsilon)
- PLCB1 (phospholipase C beta 1)
- VPS41 (VPS41 subunit of HOPS complex)
- ARHGEF15 (Rho guanine nucleotide exchange factor 15)

Decreased expression (99):
ABCC2, ACBD4, AGMAT, ALPK1, AP1S1, ARC, BAHCC1, BAX, BCL9, BICDL1, C10orf95, C3, CCNO, CD79B, CHRNA9, CIC, CMKLR2, CPNE7, CRYGC, DGCR11, DGKQ, DMTN, DNAJC28, DNMT3A, DSPP,
ELP6, EMID1, ERMAP, FBXO2, FLJ21369, FOXI1, FRMD8, GABRB2, GADD45G, GAS2, GINS4, GPC3, GPR157, GUSBP3, H4C1, HERC5, HIRA, HIVEP3, HLA-DMA, HMOX1, HOXB2, HROB, HS3ST3A1, IFIT1, IFNAR1,
IFT54, IRF9, KCNIP1, KCNN2, KCNQ3, KLHL29, LIF, LTBP2, LZTS3, MEGF8, MMP3, MNMIP1, NEUROD1, NPR3, OAS1, OCLM, ODAD2, PARP12, PCDHB12, PCDHGA10, PDE6C, PIP5K1A, PPP2R3B, RALGPS2, REM1,
RNF125, RNF126P1, RNF19A, RORC, SCN10A, SERPINB5, SERPINI1, SIPA1, SPINK2, SPRR2B, STON1, TCP10L3, TMEM8B, TNKS2, TRPV6, UPK2, VEZT, WDR33, YY2, ZNF197, ZNF551, ZNF652, ZNF750, ZNF76
